# CPC006 H1299 6H-curcumin-48.0

Organism: Homo sapiens
Source: Enrichr library LINCS L1000 Chem Pert
Set type: genes differentially expressed after treatment with a drug or compound
Resource: https://clue.io/

Up-regulated or higher (81):
PTMA WASHC3 DNAJB4 PHGDH ITGA10 UTP25 ADAMTS7 ZSCAN2 VEGFA ZXDC HAVCR1 CALU CYLD HSPH1 MACO1 MELK NR0B1 HMOX1 ZSCAN5A CCT8 UBE2C ZNF79 LAP3 PPAN PDIA6
ERAL1 CD44 CTDSP1 RASA1 NPTN BBLN AP2S1 IGFBP1 RAB3GAP1 PMAIP1 EDA CDH3 COPS8 CD164 ADRA1A DTNA IGFBP2 NR0B2 UTP14A ZNF512B ATP8B2 DPYD ATOSB CTDP1 TBPL1
SLC27A3 ACSF2 ZWINT HSP90B1 TGFB2 DICER1 NEUROG3 CD93 ZWILCH PPCDC ITGB5 CNTN1 NREP B3GNT3 DCLK1 MLNR IVNS1ABP STUM EPS8L1 HSPA8 MFNG REEP5 RPA2 PRUNE1 ITGB6
NFIB C1QA ADCY2 PTK2B AGO2 TCF7L2

Down-regulated or lower (77):
- ABLIM1 (actin binding LIM protein 1)
- ACSBG1 (acyl-CoA synthetase bubblegum family member 1)
- AMDHD2 (amidohydrolase domain containing 2)
- ANGPTL2 (angiopoietin like 2)
- AP2S1 (adaptor related protein complex 2 subunit sigma 1)
- ARHGAP35 (Rho GTPase activating protein 35)
- ARID3B (AT-rich interaction domain 3B)
- ARSD (arylsulfatase D)
- ASGR2 (asialoglycoprotein receptor 2)
- ATF6 (activating transcription factor 6)
- ATP9A (ATPase phospholipid transporting 9A)
- ATXN7L1 (ataxin 7 like 1)
- B4GALT1 (beta-1,4-galactosyltransferase 1)
- BCAT1 (branched chain amino acid transaminase 1)
- BICD2 (BICD cargo adaptor 2)
- BLOC1S1 (biogenesis of lysosomal organelles complex 1 subunit 1)
- BNIP3L (BCL2 interacting protein 3 like)
- BRCA2 (BRCA2 DNA repair associated)
- CAPRIN2 (caprin family member 2)
- CCDC30 (coiled-coil domain containing 30)
- CCN2 (cellular communication network factor 2)
- CD6 (CD6 molecule)
- CDC25B (cell division cycle 25B)
- CNTLN (centlein)
- CTRL (chymotrypsin like)
- CTSE (cathepsin E)
- CUL4B (cullin 4B)
- CYB5R2 (cytochrome b5 reductase 2)
- CYP2A7 (cytochrome P450 family 2 subfamily A member 7)
- DAXX (death domain associated protein)
- DCAF8 (DDB1 and CUL4 associated factor 8)
- DNM1 (dynamin 1)
- DPP3 (dipeptidyl peptidase 3)
- EED (embryonic ectoderm development)
- EHBP1 (EH domain binding protein 1)
- EIF5 (eukaryotic translation initiation factor 5)
- FGA (fibrinogen alpha chain)
- FKBP4 (FKBP prolyl isomerase 4)
- FMO2 (flavin containing dimethylaniline monoxygenase 2)
- FRZB (frizzled related protein)
- GABRR2 (gamma-aminobutyric acid type A receptor subunit rho2)
- GNAS (GNAS complex locus)
- H2BC21 (H2B clustered histone 21)
- HAND2 (heart and neural crest derivatives expressed 2)
- HARS1 (histidyl-tRNA synthetase 1)
- HDAC6 (histone deacetylase 6)
- HDLBP (high density lipoprotein binding protein)
- HECA (HECA ribonucleoprotein granule regulator)
- HESX1 (HESX homeobox 1)
- HSD17B12 (hydroxysteroid 17-beta dehydrogenase 12)
- HTR2C (5-hydroxytryptamine receptor 2C)
- HTR3A (5-hydroxytryptamine receptor 3A)
- KCNQ3 (potassium voltage-gated channel subfamily Q member 3)
- LIMK2 (LIM domain kinase 2)
- LPGAT1 (lysophosphatidylglycerol acyltransferase 1)
- LYRM1 (LYR motif containing 1)
- MAPKAPK2 (MAPK activated protein kinase 2)
- MAPKBP1 (mitogen-activated protein kinase binding protein 1)
- ME2 (malic enzyme 2)
- MTERF3 (mitochondrial transcription termination factor 3)
- MVB12B (multivesicular body subunit 12B)
- MYO9B (myosin IXB)
- NAXD (NAD(P)HX dehydratase)
- NUS1P3 (NUS1 pseudogene 3)
- PGRMC1 (progesterone receptor membrane component 1)
- PLAAT1 (phospholipase A and acyltransferase 1)
- RECK (reversion inducing cysteine rich protein with kazal motifs)
- RFX5 (regulatory factor X5)
- SH3BP5 (SH3 domain binding protein 5)
- SORBS3 (sorbin and SH3 domain containing 3)
- STAT3 (signal transducer and activator of transcription 3)
- TMCO1 (transmembrane and coiled-coil domains 1)
- TMEM94 (transmembrane protein 94)
- TP53BP1 (tumor protein p53 binding protein 1)
- TUBB6 (tubulin beta 6 class V)
- VAPB (VAMP associated protein B and C)
- XPO7 (exportin 7)
